# Type 2 diabetes mellitus C0011860 mouse GSE2899 sample 203

Organism: Mus musculus
Source: Enrichr library Disease Perturbations from GEO
Set type: genes differentially expressed in disease samples or models against controls
Resource: http://www.ncbi.nlm.nih.gov/geo/

Up-regulated or higher (323):
A4galt Acaa2 Acadl Acadm Acot1 Acsl1 Acta1 Adipoq Agpat3 Ahnak AI314034 AI314180 Angptl4 Ank3 Anxa1 Anxa2 Aoc3 Arfgap2 Arhgef7 Arl6ip5 Arln Atf3 Atp2a1 Atp2a2 Atp5po
B2m BC094435 Bnip3 Brd4 Btg2 C78651 Ca6 Cav1 Ccdc80 Ccl11 Ccndbp1 Cct4 Cd164 Cd63 Cd9 Cdv3 Cebpa Cebpb Chd4 Chmp5 Clic4 Clip1 Clps Cltc Cmtm8
Cnbp Cog6 Col17a1 Col4a1 Col8a1 Comt Cox7c Cstb Ctla2a Ctsl Cyb5a Cyb5r4 Dcn Ddx6 Des Dnm1 Dynll1 Ech1 Eci1 Eci2 Eef1a1 Eef2 Eif4a2 Ell Emp1
Etfa Fabp4 Fam20c Fcer2a Fermt2 Fhl1 Flt3l Fmnl3 Fzd4 Gabarap Galr1 Gjb1 Glra1 Glul Gm10221 Gm10845 Gm11353 Gm15772 Gm6570 Gm7426 Gml2 Gpam Gpx2 Grk2 Gsn
Gstz1 Gtf2b H19 H2-D1 H2-M2 H2-Oa H2-Q7 H2-T11-ps H2ac6 H3c11 H3c14 H3c3 H3f3a Hadhb Hbb-b2 Hbegf Hcfc1r1 Hif1a Hk1 Hmgn2-ps1 Homer2 Cpd Hp Hsp90b1 Hspa1a Hspa1b
Hspa5 Hspa8 Hspe1 Htt Hypk Id1 Id2 Ifi27l2a Ifitm2 Ifitm3 Ilrun Itgb1 Keg1 Kif5b Klf9 Klhl7 Klrk1 Krt27 Lama2 Laptm4a Lep Lgals3 Lima1 Lipe Llgl1
Lmna LOC100044627 LOC674800 Lrg1 Lrig1 Lrrc58 Ltk Ly6a Ly6e Marchf6 Mbnl1 Mcoln2 Med28 Minpp1 Mgat1 Pfn2 Mrpl33 Mt1 Mt2 Mtor Mttp Mybph Mycbp2 Myf6 Myh7
Myh8 Myh9 Myl3 Myl7 Ndufs5 Necap2 Net1 Nfyb Nin Nmt1 Nnat Nnt Nop53 Npepl1 Npm1 Nr4a2 Nrap Nrdc Nsa2 Nudt4 Or13j1 Pabpc1 Pcbd1 Pcsk4 Pde4dip
Peg3 Phtf2 Plin2 Plin4 Plp2 Plpp3 Pnmt Pnpla2 Pnrc1 Polg Polr2a Popdc3 Ppia Prkacb Prnp Prpf38a Prr13 Psmd7 Ptp4a1 Qki Rab12 Ranbp9 Rasal1 Rbm39 Rela
Retreg1 Rfx1 Rnf10 Rnf11 Rock2 Rpl10 Rpl10a Rpl13 Rpl18 Rpl19 Rpl21 Rpl22l1 Rpl27a Rpl28 Rpl3 Rpl36 Rpl37 Rpl37a Rpl5 Rpl6 Rpl7 Rpl7a Rplp0 Rplp1 Rps10
Rps11 Rps15a Rps18-ps6 Rps23 Rps26 Rps27a Rps27rt Rps3 Rps3a1 Rps7 Rrad Ryr1 S100a10 S100a6 Sar1a Scd1 Schip1 Sema6c Sla Serinc3 Serpina3n Serping1 Sh2d2a Slc12a2 Slc2a1
Slc66a2 Smarcc1 Sncg Sorbs1 Sox1 Sox15 Spcs2 Sprr2e Sprr2g Sptbn1 St3gal5 Stmp1 Svil Tcap Tcf4 Tff2 Timp3 Tmed7 Tmsb4x Tomm34 Tomm40 Top1 Tpt1 Tspan4 Tspo
Tuba1a Tuba1b Tuba1c Txnip Ubb Ubc Ube2g1 Ubtf Ugt1a10 Uqcrq Wnt3 Wnt8a Xbp1 Xirp1 Xrn1 Ybx3 Ywhag Zbtb16 Zfand5 Zfp148 Zfp36l1 Zfp644

Down-regulated or lower (277):
Sh3bp1, Tob1, Aldoart2, Pfdn5, Pycr2, Add1, Kcna1, Phpt1, Cdh1, Fmc1, Prss29, Stard10, Bmp7, Ldb3, Cbx5, Syngr1, Ckb, Casq1, Rbm38, Gsk3a, Gdf9, Dpcd, Hspb2, Cd24a, Ldhc,
Kcnn4, D3Wsu167e, Pcp4l1, Isca2, Pgm2, Trh, Samm50, Trhr, Abcc3, Slc48a1, Syngr4, Ndufa13, Smndc1, Anxa11, LOC100048884, Fam220a, Myl1, Mpp7, Hspg2, Ndufc1, Slco3a1, Plbd1, Gtpbp2, Sar1b, Pfkm,
Ppp1r14b, Ndufb8, Naxe, Tmem119, Saa4, Prp2, Tpi1, Mapkapk2, Fabp3, Hras, Ubac1, Usp2, Krtcap2, Coq10a, Ndufs2, H2bc4, Egr2, Slc39a6, Srpra, Ntsr2, Cox7a2, Acyp2, Gip, Ube2m, Coq9,
Art1, Ddit4, Pebp1, Myl9, Tle5, Procr, Gng4, Rnpep, Kcnn1, Plppr2, Msrb1, Cox7a1, Gsta4, Larp4b, Suclg1, Ly9, Spta1, Fzd9, Dync1i1, Gtf2a2, Mpv17, Ank, Cd99, Stk40, Rgcc,
Mgst1, Ankrd33b, Pvalb, Ndufv3, Csrp3, Rnaset2a, Phlda2, Gstm3, Tpm3, Lamtor1, Nfs1, Klc2, Scn1b, Mup1, Mfge8, Tnni1, Casq2, Tnnc2, Phlda3, Alas1, Dym, Wfs1, Hdgf, Gdi1, Bud31,
Cst3, Cyfip2, Rin2, Plxna3, Myh4, Otp, Cycs, Prkaca, Gys1, Pttg1, Eif3j1, Plekhb2, Pdlim3, Mtrf1l, Phb2, Gsto1, Csnk1g2, Mrpl30, Mcee, Tnni2, Ndufab1, Hadh, Mylpf, Entpd4, Fto,
Hoxc8, Luc7l, Zcrb1, Sdhb, Cmbl, Drap1, Rhoc, Zc3h3, Tnnt3, Cyp2e1, Rap1gap, Nfatc2ip, Ndufa11, Uqcc2, Gng5, Snhg6, Hint1, Sgk1, Mapt, Galnt6, Dusp1, Coa3, Twf2, Smoc1, Mgp,
Oc90, Smtn, Trp53inp2, Sun2, Uqcrc1, Ly6g6c, Bag3, H2-M1, Myh1, Ppara, Nap1l4, Psmb7, Ncs1, Rnasek, Arpc1b, Vdac3, S1pr2, Hdac6, Mef2d, Ndufb3, App, Ndufs3, Emp3, Rtn2, Tmed4,
Hcrt, Uqcrh, Myoz1, Cyth2, Higd2a, Ndufa8, Ogdh, Ckmt2, Zc3h11a, Zfp703, Zfp467, Prkcd, Plac9, Mdh2, AI506816, Bzw2, Rb1, Rhob, Krt6b, Ybx1, Uqcrc2, Snta1, BC004004, Top3a, Chpt1,
Tcea3, Ndufb10, Tmem250, Septin5, Pygm, Pkm, Sypl2, Uqcr10, Itm2a, Pgam2, Mt3, Fh1, Ankrd2, Psmb6, Ndufa6, Ldhb, Mbl2, Jund, Dmpk, Ak1, Hoxa7, Wdr5, Smdt1, Fcgbp, Mir686,
Per1, Sdhd, Ifitm10, Adss1, 5430421N21RIK, Nfix, 2510002D24Rik, Slc25a20, Yipf3, Ndufb11, Jun, Lgals1, Ccng1, Ppp2r5d, Ldha, Elob, Mtf1, Cln8, Sgcg, Mup7, Park7, Inpp5j, Mrps14, Pax4, Atp5f1e,
Actn3, C030006K11Rik

Study: GSE2899
